MET knockdown 96h A375
Homo sapiens, Enrichr library L1000 Kinase and GPCR Perturbations

Set type: genes differentially expressed after knockdown, knockout, mutation or overexpression of the named gene
Resource: https://clue.io/

Up-regulated or higher (300):
ADAM18, ADAMTS12, ADAMTS13, ADAMTS20, ADCY10, ADGRE3, ADTRP, AFF2, AGBL3, AGTR2, ALPI, ANKRD36BP2, ANKRD40, ANKRD40CL, AOC4P, ARHGEF15, ASMT, AURKB, AVPR1A, AXIN1, BFSP2, BIN3-IT1, BMP10, BMP7, BRD7,
BRSK2, BTG4, BTRC, BUB1B, C22orf46P, C5AR2, CACNG5, CADM3, CCT5, CD1B, CD6, CDK2, CDR1, CHRNA6, CHRNB3, CHRNB4, CHRNE, COBL, CRHR2, CTAGE1, CYP11B1, CYP4A22, CYRIA, DCLRE1C, DHX35,
DIAPH2-AS1, DKFZP434C153, DMC1, DNAH6, DRC9, DRD3, DSCR4, DYM, DYNC2H1, EPB41, ERC1, ERCC4, ERICH1, ERMAP, FAAP24, FAM13C, FAM224A, FAM66D, FBXW10B, FCGR1A, FGF22, FGF5, FGFR4, FLJ11292, FRAS1,
FRMPD4, GABRB2, GABRG2, GAD2, GARNL3, GNAT2, GNB3, GNL3LP1, GNRH1, GOLGA6A, GPLD1, GPR176, GPR75, GRK4, GRM5, GUCA2B, H1-6, H2BC11, H2BC3, H3C6, H4C7, HGC6.3, HIF1A, HNF4G, HOOK2,
HRH4, ID2B, IER3IP1, IFNA16, IFNA5, IFNA8, IFT27, IFT74, IKZF3, IL17A, IL1A, IL1RAPL2, IL2RA, IMPG1, IRF3, KANSL1L, KCNA1, KCNA4, KCND1, KCNJ14, KCNJ5, KCNK13, KCNQ3, KCTD20, KIAA0408,
KIR2DL1, KIR2DL4, KISS1, KLHL35, KPNA5, LBX1, LCOR, LDB3, LDHB, LGALS14, LOC100130331, LOC100287483, LOC100505960, LPAL2, LRCH1, LRIG2, LUZP4, MAGEB3, MAGOH2P, MANBA, MAPK4, MARK3, MAU2, MC2R, MCF2L2,
MCM3AP, MED20, MGAT4C, MGC2752, MSH4, MTMR7, MTNR1A, MTRF1L, MYBPC3, N4BP2L2-IT2, NCKIPSD, NCOA2, NEUROG2, NHERF4, NISCH, NOL10, NPAP1, NPHP1, NPTX2, NPVF, NRDE2, NUDT7, OCLM, OGA, OPN1SW,
OR12D3, OR2B6, OR2F2, OR3A1, OR7A10, OR7A5, OR7E87P, PACS1, PAPPA2, PAX3, PBOV1, PCDH11Y, PCDHA9, PCDHGB6, PCDHGC3, PDE12, PEX16, PEX5L, PHF3, PKDREJ, PLA2G2F, PLA2G4A, PLA2R1, POLR1HASP, PPARA,
PPIAL4A, PRKG1, PSG11, PSG3, PSG9, PTPN1, PTPN12, PTPRJ, RAB30, RAB9BP1, RAD21L1, RAG2, RARS2, RASGRF1, RBMY2FP, RIOK3, RNF24, RPGR, RPS2P45, RPS6KA5, RRAS, S100A6, SCN8A, SENP5, SHC3,
SLC22A13, SLC24A1, SLC25A30, SLC2A4, SLC43A1, SLC6A7, SLC8A1, SMARCA2, SNX19, SOBP, SPACA1, SPATA31C2, SPATA31F2P, SPDEF, SPTB, SSTR3, SSTR5, STAM2, STK4, STRN, SUPT5H, SYCE1L, SYN2, TAL1, TAS2R14,
TAS2R7, TAS2R8, TBX1, TCF20, TCFL5, TEF, TEK, TEX12, THRB, TLL1, TMEM143, TOP6BL, TOR1A, TRIP11, TRPA1, TRPC2, TRPC5, USP20, USP22, USP53, VCPIP1, VENTXP1, VIM, VPS54, XCR1,
XIAP, XRCC6, XYLB, YY2, ZBBX, ZBTB6, ZCCHC4, ZIC4, ZKSCAN8, ZNF157, ZNF235, ZNF250, ZNF343, ZNF355P, ZNF391, ZNF407, ZNF41, ZNF440, ZNF471, ZNF510, ZNF518A, ZNF549, ZNF780B, ZNF79, ZNF81

Down-regulated or lower (300):
AAAS, ABCD4, ABCF3, ABHD8, ABRAXAS2, ACADVL, ACSBG1, ACTL7A, ADAM17, AGBL5, ANP32CP, ANXA7, ARFIP2, ARL5A, ARNT2, ASF1B, ASIC4, ASTE1, ATAD3A, ATP5MG, B3GAT3, BLVRA, CACNA1I, CACNG1, CAMK2G,
CBX5, CCDC134, CCDC198, CD58, CDC20, CDK3, CDKL5, CDKN2D, CDR2L, CEACAM4, CEBPZ, CENPS, CFL1, CHMP4A, CHRD, CIAPIN1, CIITA, CNOT8, COMMD4, COTL1, CPA1, CPNE3, CPS1-IT1, CRYGC, CSTF2,
CTRL, DDT, DDX46, DEGS1, DERL2, DGCR11, DNAJB12, DNAJC8, DNAJC9, DNM1, DNM2, DNPEP, DOK4, DPAGT1, DPF1, DRD4, DSCC1, DUS1L, DUSP3, E2F8, EEF1A1, EEF1G, EML3, ENDOU, ERMP1,
EXOC3, EXOSC2, F10, F12, FA2H, FAM193B, FAM3A, FBXL8, FEV, FKBP10, FKBP3, FKBP6, FNDC8, FOXA1, FOXC2, GAPDH, GCC1, GDE1, GEMIN8, GET3, GFUS, GJA1, GLT8D1, GNAS, GNG11,
GPR135, GPR137B, GPRIN2, GPS1, GTF3C5, HABP4, HADHA, HCG26, HEATR3, HMGCS1, HMMR, HOXC13, HR, HSD17B11, HTR1D, HTR6, HTRA2, INCENP, INO80D, INS, IP6K1, ITGB5, JAK1, KCNA6, KCNQ4,
KHK, KIF1C, KIR3DX1, KLHL22, KRT35, KRT37, KRTAP5-9, LANCL1, LFNG, LHX5, LIN7B, LOC100129250, LOC440792, MAP4K2, MAP6D1, MAT2A, MEN1, MIF, MPZ, MRM1, MRPL42, MRPS12, MRPS22, MRPS7, MUL1,
MYH2, NAGLU, NDC1, NDUFA2, NDUFA9, NDUFAB1, NECTIN1, NENF, NIN, NLE1, NMRK2, NPPA, NR2F6, NSUN5P2, NUBP2, NUP85, OR10C1, OTULINL, OXA1L, PANK4, PAX9, PCNA, PCSK7, PDX1, PGRMC1,
PHB2, PIGQ, PIN1P1, PITX3, PLA2G3, PLEKHM2, PNLIP, PNLIPRP1, POLR2L, POMT2, POU3F2, PPIEL, PPP1R8, PPP2CA, PPP2R2B, PPP2R5B, PRKACG, PRORP, PRX, PSMB6, PSPN, PTPA, QRICH1, RAB14, RAP1GDS1,
RCC1L, RCE1, RCL1, RECQL4, RER1, RHOQ, RND2, RPL12, RPL13A, RPL22, RPL23A, RPL27, RPL30, RPL32, RPL37, RPL41, RPL7A, RPL9, RPN2, RPS10, RPS12, RPS13, RPS15A, RPS18, RPS24,
RPS25, RPS27, RPS29, RPS4X, RRAGA, RUNX2, S100A13, S1PR2, SAR1A, SCML2, SDHA, SDHB, SHCBP1L, SIPA1, SLC12A4, SLC16A4, SLC16A5, SLC22A6, SLC25A14, SLC25A20, SLC35B1, SLC37A4, SLC38A12, SLC4A2, SLC6A6,
SLC9A5, SMTN, SNAPC5, SNRNP200, SOX2, SS18L2, STOM, STUB1, SUMO1, SUPV3L1, SUV39H1, TAOK2, TARBP2, TBC1D22B, TCP10L3, TFIP11, TIMELESS, TK1, TLX3, TMEM106C, TMEM11, TMEM151B, TMEM80, TMEM97, TNPO3,
TOM1, TOM1L1, TP53TG5, TRAFD1, TRIM17, TRMT5, TSNAX, TSR3, TUBA1B, TUFM, TXLNGY, TXNRD2, UCP3, UNC93B1, UPF3B, UQCC1, USP19, XBP1, YIF1B, YTHDF3, ZMIZ1, ZNF142, ZNF324B, ZNF384, ZZEF1
